# IBC 293

Organism: Homo sapiens
Source: Enrichr library Proteomics Drug Atlas 2023
Set type: proteins whose abundance changes after treatment with a compound
Resource: https://www.nature.com/articles/s41587-022-01539-0

Up-regulated or higher (148):
- ABCB4 (ATP binding cassette subfamily B member 4)
- ABCB6 (ATP binding cassette subfamily B member 6 (LAN blood group))
- AEN (apoptosis enhancing nuclease)
- AGTPBP1 (ATP/GTP binding carboxypeptidase 1)
- AHNAK2 (AHNAK nucleoprotein 2)
- ANK2 (ankyrin 2)
- APOB (apolipoprotein B)
- ARHGAP23 (Rho GTPase activating protein 23)
- ARHGEF28 (Rho guanine nucleotide exchange factor 28)
- ARSD (arylsulfatase D)
- BAX (BCL2 associated X, apoptosis regulator)
- BCLAF3 (BCLAF1 and THRAP3 family member 3)
- BHLHA15 (basic helix-loop-helix family member a15)
- BMP8A (bone morphogenetic protein 8a)
- BRSK2 (BR serine/threonine kinase 2)
- BRWD1 (bromodomain and WD repeat domain containing 1)
- CAPN5 (calpain 5)
- CASP9 (caspase 9)
- CCND1 (cyclin D1)
- CCNE1 (cyclin E1)
- CCNT2 (cyclin T2)
- CDC42EP2 (CDC42 effector protein 2)
- CDKN1A (cyclin dependent kinase inhibitor 1A)
- CDKN3 (cyclin dependent kinase inhibitor 3)
- CERS4 (ceramide synthase 4)
- CLGN (calmegin)
- CNTN1 (contactin 1)
- COBL (cordon-bleu WH2 repeat protein)
- COL1A1 (collagen type I alpha 1 chain)
- CROCC2 (ciliary rootlet coiled-coil, rootletin family member 2)
- CTIF (cap binding complex dependent translation initiation factor)
- CTSV (cathepsin V)
- CUL7 (cullin 7)
- DCBLD1 (discoidin, CUB and LCCL domain containing 1)
- DES (desmin)
- DKK1 (dickkopf Wnt signaling pathway inhibitor 1)
- DOHH (deoxyhypusine hydroxylase)
- DOLK (dolichol kinase)
- DUSP5 (dual specificity phosphatase 5)
- DUSP6 (dual specificity phosphatase 6)
- EIF4EBP2 (eukaryotic translation initiation factor 4E binding protein 2)
- EPPK1 (epiplakin 1)
- EPS8L2 (EPS8 signaling adaptor L2)
- ESRP2 (epithelial splicing regulatory protein 2)
- FANCF (FA complementation group F)
- FAS (Fas cell surface death receptor)
- FBXO22 (F-box protein 22)
- FDXR (ferredoxin reductase)
- FN1 (fibronectin 1)
- FOXRED2 (FAD dependent oxidoreductase domain containing 2)
- FRS2 (fibroblast growth factor receptor substrate 2)
- FSD1L (fibronectin type III and SPRY domain containing 1 like)
- GALNT5 (polypeptide N-acetylgalactosaminyltransferase 5)
- GCLC (glutamate-cysteine ligase catalytic subunit)
- GDF15 (growth differentiation factor 15)
- GPAT4 (glycerol-3-phosphate acyltransferase 4)
- GPCPD1 (glycerophosphocholine phosphodiesterase 1)
- GRAMD1A (GRAM domain containing 1A)
- HBA1 (hemoglobin subunit alpha 1)
- HLA-E (major histocompatibility complex, class I, E)
- HMOX1 (heme oxygenase 1)
- HSPA4L (heat shock protein family A (Hsp70) member 4 like)
- ICAM5 (intercellular adhesion molecule 5)
- IGFBP3 (insulin like growth factor binding protein 3)
- ING5 (inhibitor of growth family member 5)
- ITPKC (inositol-trisphosphate 3-kinase C)
- JUN (Jun proto-oncogene, AP-1 transcription factor subunit)
- KLF2 (KLF transcription factor 2)
- KMT2B (lysine methyltransferase 2B)
- LENG9 (leukocyte receptor cluster member 9)
- LRP10 (LDL receptor related protein 10)
- LYST (lysosomal trafficking regulator)
- LZTR1 (leucine zipper like post translational regulator 1)
- MDM2 (MDM2 proto-oncogene)
- MTFMT (mitochondrial methionyl-tRNA formyltransferase)
- MYBPC1 (myosin binding protein C1)
- MYO15B (myosin XVB)
- NACC2 (NACC family member 2)
- NEU3 (neuraminidase 3)
- NMRK1 (nicotinamide riboside kinase 1)
- NOP53 (NOP53 ribosome biogenesis factor)
- NPHP4 (nephrocystin 4)
- NQO1 (NAD(P)H quinone dehydrogenase 1)
- NR1D2 (nuclear receptor subfamily 1 group D member 2)
- OTULINL (OTU deubiquitinase with linear linkage specificity like)
- PARD6G (par-6 family cell polarity regulator gamma)
- PBX3 (PBX homeobox 3)
- PEX16 (peroxisomal biogenesis factor 16)
- PHLDB3 (pleckstrin homology like domain family B member 3)
- PLCD3 (phospholipase C delta 3)
- PLEK (pleckstrin)
- PRKX (protein kinase cAMP-dependent X-linked catalytic subunit)
- PTGES (prostaglandin E synthase)
- PUM2 (pumilio RNA binding family member 2)
- RAB12 (RAB12, member RAS oncogene family)
- RABGGTB (Rab geranylgeranyltransferase subunit beta)
- RARG (retinoic acid receptor gamma)
- RASAL1 (RAS protein activator like 1)
- RBMS1 (RNA binding motif single stranded interacting protein 1)
- RGPD2 (RANBP2 like and GRIP domain containing 2)
- RHBDF1 (rhomboid 5 homolog 1)
- RINL (Ras and Rab interactor like)
- RIOK3 (RIO kinase 3)
- RIOX1 (ribosomal oxygenase 1)
- RUSC2 (RUN and SH3 domain containing 2)
- SCNM1 (sodium channel modifier 1)
- SERPINB5 (serpin family B member 5)
- SIRT7 (sirtuin 7)
- SLC16A6 (solute carrier family 16 member 6)
- SLC17A5 (solute carrier family 17 member 5)
- SMOX (spermine oxidase)
- SNAP91 (synaptosome associated protein 91)
- SNX21 (sorting nexin family member 21)
- SP140L (SP140 like nuclear body protein)
- SRXN1 (sulfiredoxin 1)
- SYTL2 (synaptotagmin like 2)
- TAP1 (transporter 1, ATP binding cassette subfamily B member)
- TBC1D32 (TBC1 domain family member 32)
- TCAIM (T cell activation inhibitor, mitochondrial)
- TDG (thymine DNA glycosylase)
- TGDS (TDP-glucose 4,6-dehydratase)
- TGFB1 (transforming growth factor beta 1)
- THAP9 (THAP domain containing 9)
- TMC5 (transmembrane channel like 5)
- TMEM63B (transmembrane protein 63B)
- TMOD2 (tropomodulin 2)
- TP53 (tumor protein p53)
- TP53I3 (tumor protein p53 inducible protein 3)
- TRAF4 (TNF receptor associated factor 4)
- TRIM29 (tripartite motif containing 29)
- TRNP1 (TMF1 regulated nuclear protein 1)
- TRPT1 (tRNA phosphotransferase 1)
- TSPYL4 (TSPY like 4)
- TTC17 (tetratricopeptide repeat domain 17)
- VAV2 (vav guanine nucleotide exchange factor 2)
- WASHC4 (WASH complex subunit 4)
- WDR74 (WD repeat domain 74)
- WHR1 (winged helix repair factor 1)
- ZBTB7B (zinc finger and BTB domain containing 7B)
- ZFP36 (ZFP36 zinc finger CCCH-type)
- ZMAT3 (zinc finger matrin-type 3)
- ZNF354A (zinc finger protein 354A)
- ZNF354B (zinc finger protein 354B)
- ZNF564 (zinc finger protein 564)
- ZNF624 (zinc finger protein 624)
- ZNF627 (zinc finger protein 627)
- ZNF696 (zinc finger protein 696)
- ZNF740 (zinc finger protein 740)

Down-regulated or lower (144):
AASDH AASS ABHD13 ACTR3B ANLN ARHGAP11A ARHGAP19 ASPM ATAD5 ATXN1 AUNIP AURKA BARD1 BOD1 BRCA1 BRCA2 BUB1 CASP2 CCHCR1 CCNA2 CCNB1 CCNB2 CCNE2 CCSAP CDC20
CDC25B CDC25C CDC6 CDC7 CDCA2 CDCA3 CDCA5 CDCA7 CDCA8 CDKN1C CENPF CEP152 CEP55 CIT CKAP2 CKAP2L CLSPN CMPK2 COL6A3 CSGALNACT2 DEPDC1 DEPDC1B DERPC DIAPH3 DLGAP5
DTL E2F8 ECT2 ESCO2 ESPL1 ETAA1 EXO1 FAM111B FBXO5 FITM2 FOXM1 GAS2L3 GMNN GPSM2 GRHL1 GTSE1 HJURP HMMR HOXA10 INCENP IRX4 KIF18B KIF20B KIF22 KIF23
KIF2C KIFC1 KLK6 KMT5A KNL1 LRP11 LRRC45 MASTL MCM10 MELK MIS18A MIS18BP1 MPHOSPH9 MT1X MT2A MTBP MTFR2 MUC16 MYBL2 NET1 NFE2L1 NUF2 NUSAP1 PBK PCLAF
PCSK9 PHF19 PIMREG PLK1 PRC1 PRR11 PTTG1 R3HDM4 RACGAP1 RAD51 RAD51AP1 RAD54B RGS3 RIBC2 RMI2 RRM2 SGO1 SGO2 SKA1 SKA2 SKA3 SLBP SLC27A3 SLC30A5 SLC35A5
SMTN SOX6 SPDL1 STIL SUV39H1 SYTL3 TACC3 TK1 TMEM51 TOP2A TPX2 TTK UBE2C UHRF1 VGLL4 WDR76 WEE1 ZNF100 ZNF362
